Decreased resistance to virus in TIME, Virus:  Human gammaherpesvirus 8 (Kaposi's sarcoma-associated herpesvirus KSHV)
Homo sapiens, BioGRID ORCS

KO of hit genes results in decreased growth in cells latently infected with KSHV

Cells: TIME (microvascular endothelial cell line)
Setup: Virus Exposure, 8 Days, Virus:  Human gammaherpesvirus 8 (Kaposi's sarcoma-associated herpesvirus KSHV)
Phenotype: response to virus
Library: Human Activity-optimized genome-wide library (CRISPRn, knockout, Cas9)
Format: Pool, negative selection
Genes scored: 11467
Analysis: MaGeCK
Hit criterion: Score.3 (FDR) < 0.25
Study: Holmes DL (2020), PMID 33122441

Hits (146):
- NDUFB7 (NADH:ubiquinone oxidoreductase subunit B7): MaGeCK Score 4.5e-05
- DCHS1 (dachsous cadherin-related 1): MaGeCK Score 4.66e-05
- LSM11 (LSM11, U7 small nuclear RNA associated): MaGeCK Score 5.07e-05
- SNX14 (sorting nexin 14): MaGeCK Score 8.12e-05
- VCAM1 (vascular cell adhesion molecule 1): MaGeCK Score 9.83e-05
- FLII (FLII actin remodeling protein): MaGeCK Score 0.000135
- DNAJC8 (DnaJ heat shock protein family (Hsp40) member C8): MaGeCK Score 0.000186
- MED10 (mediator complex subunit 10): MaGeCK Score 0.000187
- TBC1D9B (TBC1 domain family member 9B): MaGeCK Score 0.000211
- PPP4R3B (protein phosphatase 4 regulatory subunit 3B): MaGeCK Score 0.00022
- MAPKAPK5 (MAPK activated protein kinase 5): MaGeCK Score 0.000225
- IFT22 (intraflagellar transport 22): MaGeCK Score 0.000238
- EPOR (erythropoietin receptor): MaGeCK Score 0.00024
- TMEM39A (transmembrane protein 39A): MaGeCK Score 0.000251
- AKIP1 (A-kinase interacting protein 1): MaGeCK Score 0.000252
- MRPL58 (mitochondrial ribosomal protein L58): MaGeCK Score 0.00026
- AP4B1 (adaptor related protein complex 4 subunit beta 1): MaGeCK Score 0.000297
- PLXND1 (plexin D1): MaGeCK Score 0.000309
- UBQLN1 (ubiquilin 1): MaGeCK Score 0.000376
- CHCHD5 (coiled-coil-helix-coiled-coil-helix domain containing 5): MaGeCK Score 0.000378
- ARHGAP22 (Rho GTPase activating protein 22): MaGeCK Score 0.000405
- CCDC71L (coiled-coil domain containing 71 like): MaGeCK Score 0.000425
- GLG1 (golgi glycoprotein 1): MaGeCK Score 0.000446
- NSF (N-ethylmaleimide sensitive factor, vesicle fusing ATPase): MaGeCK Score 0.000495
- COQ7 (coenzyme Q7, hydroxylase): MaGeCK Score 0.000525
- POLR1C (RNA polymerase I and III subunit C): MaGeCK Score 0.000527
- HEXB (hexosaminidase subunit beta): MaGeCK Score 0.000531
- DCUN1D5 (defective in cullin neddylation 1 domain containing 5): MaGeCK Score 0.00054
- FAM171B (family with sequence similarity 171 member B): MaGeCK Score 0.00056
- CRLS1 (cardiolipin synthase 1): MaGeCK Score 0.000562
- BRD2 (bromodomain containing 2): MaGeCK Score 0.000572
- SYDE2 (synapse defective Rho GTPase homolog 2): MaGeCK Score 0.000575
- CAPS (calcyphosine): MaGeCK Score 0.000582
- ABHD18 (abhydrolase domain containing 18): MaGeCK Score 0.000585
- CCNL2 (cyclin L2): MaGeCK Score 0.00062
- SPC24 (SPC24 component of NDC80 kinetochore complex): MaGeCK Score 0.000629
- PARP9 (poly(ADP-ribose) polymerase family member 9): MaGeCK Score 0.000639
- CREBRF (CREB3 regulatory factor): MaGeCK Score 0.000659
- ZNF462 (zinc finger protein 462): MaGeCK Score 0.000702
- FKTN (fukutin): MaGeCK Score 0.000742
- ZNF813 (zinc finger protein 813): MaGeCK Score 0.000765
- TXNRD2 (thioredoxin reductase 2): MaGeCK Score 0.000777
- CMKLR1 (chemerin chemokine-like receptor 1): MaGeCK Score 0.000815
- KCNJ12 (potassium inwardly rectifying channel subfamily J member 12): MaGeCK Score 0.000855
- ATL1 (atlastin GTPase 1): MaGeCK Score 0.000859
- CACNB1 (calcium voltage-gated channel auxiliary subunit beta 1): MaGeCK Score 0.000882
- TOR1AIP1 (torsin 1A interacting protein 1): MaGeCK Score 0.000906
- PTRHD1 (peptidyl-tRNA hydrolase domain containing 1): MaGeCK Score 0.000928
- SLC6A15 (solute carrier family 6 member 15): MaGeCK Score 0.000945
- RMI1 (RecQ mediated genome instability 1): MaGeCK Score 0.000956
- PTCD3 (pentatricopeptide repeat domain 3): MaGeCK Score 0.00103
- DYNC1I2 (dynein cytoplasmic 1 intermediate chain 2): MaGeCK Score 0.00104
- ARHGEF18 (Rho/Rac guanine nucleotide exchange factor 18): MaGeCK Score 0.00109
- PTPN14 (protein tyrosine phosphatase non-receptor type 14): MaGeCK Score 0.0011
- HECTD1 (HECT domain E3 ubiquitin protein ligase 1): MaGeCK Score 0.0011
- EFCAB13 (EF-hand calcium binding domain 13): MaGeCK Score 0.00113
- DCUN1D2 (defective in cullin neddylation 1 domain containing 2): MaGeCK Score 0.00119
- THEMIS2 (thymocyte selection associated family member 2): MaGeCK Score 0.00122
- ZNF382 (zinc finger protein 382): MaGeCK Score 0.00125
- STK17A (serine/threonine kinase 17a): MaGeCK Score 0.00125
- ZNF483 (zinc finger protein 483): MaGeCK Score 0.00126
- OSTF1 (osteoclast stimulating factor 1): MaGeCK Score 0.00126
- CRTC3 (CREB regulated transcription coactivator 3): MaGeCK Score 0.00128
- RBPMS (RNA binding protein, mRNA processing factor): MaGeCK Score 0.00129
- BCKDHB (branched chain keto acid dehydrogenase E1 subunit beta): MaGeCK Score 0.00133
- SEC24B (SEC24 homolog B, COPII component): MaGeCK Score 0.00134
- RARS1 (arginyl-tRNA synthetase 1): MaGeCK Score 0.00135
- ADD3 (adducin 3): MaGeCK Score 0.00136
- GBP4 (guanylate binding protein 4): MaGeCK Score 0.00139
- ATXN7L3 (ataxin 7 like 3): MaGeCK Score 0.0014
- WNT9A (Wnt family member 9A): MaGeCK Score 0.0014
- TRAPPC14 (trafficking protein particle complex subunit 14): MaGeCK Score 0.00141
- TFEB (transcription factor EB): MaGeCK Score 0.00142
- GLCCI1 (glucocorticoid induced 1): MaGeCK Score 0.00148
- EXOSC5 (exosome component 5): MaGeCK Score 0.00149
- ZNF438 (zinc finger protein 438): MaGeCK Score 0.00153
- IL15 (interleukin 15): MaGeCK Score 0.00153
- TDRD3 (tudor domain containing 3): MaGeCK Score 0.00154
- ITSN2 (intersectin 2): MaGeCK Score 0.00157
- BLMH (bleomycin hydrolase): MaGeCK Score 0.00158
- ABCB1 (ATP binding cassette subfamily B member 1): MaGeCK Score 0.00158
- POU4F1 (POU class 4 homeobox 1): MaGeCK Score 0.00171
- MMS22L (MMS22 like, DNA repair protein): MaGeCK Score 0.00173
- MXD3 (MAX dimerization protein 3): MaGeCK Score 0.00173
- SP110 (SP110 nuclear body protein): MaGeCK Score 0.00174
- MRPL40 (mitochondrial ribosomal protein L40): MaGeCK Score 0.00182
- POLE4 (DNA polymerase epsilon 4, accessory subunit): MaGeCK Score 0.00182
- ATP6V1F (ATPase H+ transporting V1 subunit F): MaGeCK Score 0.00184
- IL17RA (interleukin 17 receptor A): MaGeCK Score 0.00185
- HSPBP1 (HSPA (Hsp70) binding protein 1): MaGeCK Score 0.00193
- NPFF (neuropeptide FF-amide peptide precursor): MaGeCK Score 0.00193
- DTWD2 (DTW motif tRNA-uridine aminocarboxypropyltransferase 2): MaGeCK Score 0.00194
- AARS2 (alanyl-tRNA synthetase 2, mitochondrial): MaGeCK Score 0.00203
- POLE (DNA polymerase epsilon, catalytic subunit): MaGeCK Score 0.00205
- FIGNL1 (fidgetin like 1): MaGeCK Score 0.00207
- ITFG2 (integrin alpha FG-GAP repeat containing 2): MaGeCK Score 0.00209
- HIP1R (huntingtin interacting protein 1 related): MaGeCK Score 0.00211
- ZNF837 (zinc finger protein 837): MaGeCK Score 0.00219
- TEX2 (testis expressed 2): MaGeCK Score 0.0022
- CROT (carnitine O-octanoyltransferase): MaGeCK Score 0.00222
- ATP11C (ATPase phospholipid transporting 11C (ATP11C blood group)): MaGeCK Score 0.00229
- METTL25B (methyltransferase like 25B): MaGeCK Score 0.00229
- SRFBP1 (serum response factor binding protein 1): MaGeCK Score 0.00238
- EIF3L (eukaryotic translation initiation factor 3 subunit L): MaGeCK Score 0.00239
- MAGI1 (membrane associated guanylate kinase, WW and PDZ domain containing 1): MaGeCK Score 0.0024
- SDCCAG8 (SHH signaling and ciliogenesis regulator SDCCAG8): MaGeCK Score 0.00241
- CUL7 (cullin 7): MaGeCK Score 0.00247
- SDHD (succinate dehydrogenase complex subunit D): MaGeCK Score 0.00247
- SLC7A1 (solute carrier family 7 member 1): MaGeCK Score 0.00256
- ZNF566 (zinc finger protein 566): MaGeCK Score 0.00256
- ZNF343 (zinc finger protein 343): MaGeCK Score 0.0026
- SULT1E1 (sulfotransferase family 1E member 1): MaGeCK Score 0.0026
- DHRS13 (dehydrogenase/reductase 13): MaGeCK Score 0.00261
- PPP1R37 (protein phosphatase 1 regulatory subunit 37): MaGeCK Score 0.00262
- MEIS1 (Meis homeobox 1): MaGeCK Score 0.00263
- CBX8 (chromobox 8): MaGeCK Score 0.00265
- TMEM45A (transmembrane protein 45A): MaGeCK Score 0.00268
- FCSK (fucose kinase): MaGeCK Score 0.00269
- JAK2 (Janus kinase 2): MaGeCK Score 0.00269
- HOOK2 (hook microtubule tethering protein 2): MaGeCK Score 0.00274
- MED9 (mediator complex subunit 9): MaGeCK Score 0.00276
- SLC48A1 (solute carrier family 48 member 1): MaGeCK Score 0.0028
- LYAR (Ly1 antibody reactive): MaGeCK Score 0.00282
- SKIL (SKI like proto-oncogene): MaGeCK Score 0.00283
- FOXJ3 (forkhead box J3): MaGeCK Score 0.00283
- SH3RF2 (SH3 domain containing ring finger 2): MaGeCK Score 0.00284
- PLCB1 (phospholipase C beta 1): MaGeCK Score 0.00287
- MEAF6 (MYST/Esa1 associated factor 6): MaGeCK Score 0.00287
- TAFAZZIN (tafazzin, phospholipid-lysophospholipid transacylase): MaGeCK Score 0.00292
- NCAPH (non-SMC condensin I complex subunit H): MaGeCK Score 0.00301
- IL33R (interleukin 33 receptor): MaGeCK Score 0.00302
- NECAP2 (NECAP endocytosis associated 2): MaGeCK Score 0.00303
- CKAP4 (cytoskeleton associated protein 4): MaGeCK Score 0.00313
- ZNF736 (zinc finger protein 736): MaGeCK Score 0.00315
- C5orf22 (chromosome 5 open reading frame 22): MaGeCK Score 0.00321
- NPRL2 (NPR2 like, GATOR1 complex subunit): MaGeCK Score 0.00322
- CIAO1 (cytosolic iron-sulfur assembly component 1): MaGeCK Score 0.00324
- ZNF358 (zinc finger protein 358): MaGeCK Score 0.00324
- PRRC2B (proline rich coiled-coil 2B): MaGeCK Score 0.00324
- ATP6V1C2 (ATPase H+ transporting V1 subunit C2): MaGeCK Score 0.00324
- UCHL1 (ubiquitin C-terminal hydrolase L1): MaGeCK Score 0.00324
- KIF11 (kinesin family member 11): MaGeCK Score 0.00331
- GLI2 (GLI family zinc finger 2): MaGeCK Score 0.00331
- AHR (aryl hydrocarbon receptor): MaGeCK Score 0.00333
- FUT1 (fucosyltransferase 1 (H blood group)): MaGeCK Score 0.00334
- CPE (carboxypeptidase E): MaGeCK Score 0.00346
